Facilitates Quantitative L2Hgdh Brain GSE89806 1
Mus musculus, Enrichr library RNAseq Automatic GEO Signatures Mouse

Study: GSE89806
Set type: genes differentially expressed between conditions of a GEO RNA-seq study

Up-regulated or higher (250):
Abhd3, Abhd4, Acadl, Acads, Acot2, Acss1, Adhfe1, Afap1l2, Agap1, AI464131, Ak7, Akt2, Aldh1l2, Aldh6a1, Aldh9a1, Ankrd40, Ap1g2, Apcdd1, Apln, Apoe, Aqp4, Arap3, Arl11, Aspa, Atf3,
Atf5, Atp6-ps, Bcl2a1b, Bdh2, C1qtnf5, Ca2, Ca5b, Caskin2, Cbfb, Ccdc13, Ccdc190, Ccdc34, Ccdc80, Ccl3, Ccl6, Ccnd2, Cd14, Cd300c2, Cd53, Cd68, Cd82, Cd93, Cdc42se1, Cdr2l, Cebpg,
Chst2, Cldn5, Clec7a, Clu, Cnn3, Col16a1, Col4a1, Col4a2, Cpe, Crygn, Csf1r, Ctnna1, Ctsb, Ctss, Cx3cr1, Cyb5r2, Cybrd1, Cyp2j6, Cyyr1, Dapk2, Dbi, Ddr1, Degs1, Dhrs1, Dock2,
Echdc1, Efhb, Emp2, Entpd2, Epb41l2, Etfa, Etfrf1, Fam163a, Fam234a, Fam53b, Fam89b, Farp1, Fbxw15, Fcgr3, Fermt2, Fmnl3, Frmd8, Gab1, Gatm, Gfap, Glud1, Glycam1, GM15440, Gm18782, Gm2a,
Gm4149, Gm6166, Gmpr2, Gna12, Gnai2, Gng8, Gpr84, Gprc5b, Grn, Gsap, H1f2, Hadha, Hcls1, Hexb, Hmox1, Hsdl2, Hspa9, Ighm, Irf8, Itga6, Itgax, Itgb2, Kctd5, Klhl5, Klhl6,
Lamp1, Laptm5, Ldah, Ldlrad3, Lhfpl2, Lif, Lifr, Lix1l, Llgl1, Lmo1, Lrrc25, Lrrc42, Ly6c1, Ly86, Maob, Map4k4, Mapre1, Mfap3l, Micu2, Mob1a, Mpeg1, Mthfd2, Myo1f, Myo6, Naip5, Nln,
Olfml3, Olig1, Olig2, Opalin, Osmr, P4ha1, Padi2, Paics, Parp3, Parvb, Pcdhga3, Pcsk6, Pdgfc, Pdlim2, Pdlim4, Pla2g7, Pld4, Plekha1, Ppp1r17, Prdx1, Prdx6, Prex1, Prex2, Prmt2ip, Ptgr2,
Qdpr, Qki, Rab31, Rap1b, Rasa2, Rasal3, Rcn2, Reep3, Rhobtb3, Rhog, Rida, Rlbp1, Rnf7, Rpe65, Rpl22, Rpl23, Rps12-ps3, Rps4x, Rps6, Rps9, Rsu1, S100a13, S100a16, S100a4, S100a6,
Sat1, Scarb2, Scrg1, Sctr, Sec11c, Sema6a, Septin10, Septin2, Serpina3n, Sfxn5, Sirt2, Skap2, Slamf8, Slc14a1, Slc15a3, Slc7a5, Smc4, Sos2, Sox10, Sspo, Ssr3, Stard7, Stk40, Szrd1, Tab2,
Tapt1, Me1, Tlr2, Tmem47, Tnfrsf19, Tnni1, Tor3a, Lcp1, Tpt1, Tpt1-ps3, Trib3, Tsc22d4, Tspan14, Tspan15, Tubb4a, Tyrobp, Ugt1a6a, Unc5b, Ushbp1, Vamp3, Vegfa, Vsir, Vwa1, Wwtr1

Down-regulated or lower (250):
Mid1ip1 Cyp2d22 Jmjd8 Grip2 Acy3 Mt2 Ppp1r1b Serpinb1a Fgf22 Polq Ttpa Mlc1 Gucy2e Gls2 Gm37515 Stra6 Lrp13 Mt1 Gldc Reln Gm9877 Bean1 Adss1 Slc2a4 Tnxb
Mindy4b-ps Gm16503 Mdk Ccdc57 Gm21769 Atp1a2 Josd2 Mtcl1 Sult1a1 Mxd4 Astn2 P2rx7 Etnppl Mertk Usp54 Pla2g4e Myh7b Zbtb38 Ltk Kcnh6 Lcat Acsm2 Slc25a35 Atp1b2 Tnfaip6
Evpl Sack1d Luzp2 Pm20d1 Septin6 Fancm Camsap3 Nkain4 Atg16l2 Tmem144 Jam2 Npsr1 Hapln2 Fkbp10 Hsd11b1 Sft2d2 Gm266 Mpg Apc2 Nphp3 Atp10b Fzd2 Nwd1 Ucp3 BC026585
Gm42927 Dclk1 Clcn2 Cavin3 Pcsk5 Il18 Coro6 Magi1 Or10ad1 Susd2 Chsy3 Dhdh Rgs11 Fgd6 Adgrl2 Scg3 Cckbr Gpt Cxcl14 Prkaa2 Ccdc82 Gm44954 Pknox2 Jup B3galt2
Dmp1 Scd1 Fhdc1 Mfsd2a Galnt13 L2hgdh Sycp1 BC034090 Tlcd1 AI854703 Selenbp1 Mcc Hhatl Endou Kcne5 Map3k9 Ppip5k1 Acat3 Gm19963 Emilin2 Acot11 Duxbl1 Efcab6 Serpinf1 Prxl2a
Shroom1 Tekt4 Rtp1 Unc13b Gm8355 BC030499 Ganc Srebf1 Slc25a27 Kif5a Kcnt1 Hsd17b11 Heph Slco2a1 Myl1 Dlk2 Sytl1 Fam107a Cd46 Phactr1 Camk2g Dennd6b Sypl2 Kcnj16 Lekr1
Slc7a2 Zfp365 Plekha7 Kirrel2 Klhdc7a Slc7a10 Gm57858 Prss50 Pygm Gstt3 Pygl Shtn1 Slc39a12 Sp7 Tmem52 Fgf1 Epb41l3 Paqr6 Sytl4 Trf Plin3 Gpc5 Nt5dc2 Sez6l2 Pkd2l1
Gm20939 Tmem229a Tbc1d9b Mypn Ntsr2 Cers4 Pxmp2 Nol3 Ipcef1 Timp4 Tppp3 Cyp4f15 Drc8 Cxcl5 RP24-560O24.2 Ankrd24 Ppip5k2 Chrdl1 Dennd4b Tsc22d3 Zfp473 Hivep3 Fam181a Plekha6 Itgb4
Ldb3 Cyp2j9 Gpld1 Rin2 Scd3 Sorcs1 Smim45 Nlrc4 Upp2 Slc6a9 Amy1 2310022B05Rik Cdh19 Adamtsl4 Fabp3 Hdgfl3 Sun1 S100b Cyp2j12 Ppp1ccb Kcna4 Dusp15 Kcnh7 Papss2 Aldh1l1
B230217C12Rik GM43796 As3mt Lfng Cdc25b Glrx2 Adcy8 Tprkb Elapor1 Zfp982 Gm11627 Prodh Ndst3 Lrrc9 Zfp287 Cdc14b Rapgef4 Xlr3b Thbs4 Gm10447 Dact1 BC048546 Dapp1 Gli1 Prrg3
